AD-06-OB47_0.1uM
Homo sapiens, Harmonizome dataset NIBR DRUG-seq U2OS MoA Box Gene Expression Profiles

Dose=0.1uM, N-(4-aminobutyl)-5-chloronaphthalene-2-sulfonamide, CYP2C19 gene modulator targeting CYP2C19 (Novartis, 4299)

Link: https://pubchem.ncbi.nlm.nih.gov/compound/4299
Set type: drug perturbation
Association: gene-drug perturbation associations by differential expression of gene following drug perturbation
Measurement: gene expression by RNA-seq

Increased expression (9):
SH3BP4, PPDPF, LSM7, RBM3, TRIM56, RPL31, RPL18A, MYL6, SNRPA

Decreased expression (6):
- POLR2M (RNA polymerase II subunit M)
- YY1AP1 (YY1 associated protein 1)
- KCTD21 (potassium channel tetramerization domain containing 21)
- TNRC6A (trinucleotide repeat containing adaptor 6A)
- CTR9 (CTR9 component of Paf1/RNA polymerase II complex)
- PER3 (period circadian regulator 3)
